Gene list: GSE242290 1 V 2 GLUTATHIONE HUMAN
Species: Homo sapiens
Database: Enrichr library RummaGEO DrugPerturbations 2025
Study: GSE242290
Set type: genes differentially expressed after treatment with a drug or compound
Resource: https://rummageo.com/

Up-regulated or higher (1302):
AASDHPPT, ABCD3, ABCE1, ABCF2-H2BK1, ABHD10, ABHD13, ABI2, ABRAXAS2, ACAA2, ACADM, ACADSB, ACLY, ACMSD, ACOX1, ACSL1, ACSL4, ACTL6A, ACTR2, ACTR6, ACTR8, ACVR2A, ADIPOR2, ADNP2, ADPGK, ADSL,
ADSS2, AFG3L2, AGA, AGFG1, AGPAT5, AHCTF1, AHSA1, AIFM1, AK1, AK2, AKR1B10, ALDH18A1, ALDH1B1, ALDH9A1, ALG10B, ALG14, ALG5, ALG6, ALG8, AMACR, AMFR, ANAPC10, ANAPC4, ANAPC5, ANKRD46,
ANP32A, ANP32E, AP3B1, AP3M1, AP3S1, API5, APLP2, APOOL, AREL1, ARFIP1, ARIH1, ARL14EP, ARL15, ARL3, ARL5B, ARL6, ARL6IP1, ARL6IP5, ARLN, ARMC1, ARPC2, ARPC5, ARPC5L, ARV1, ASPH,
ATAD1, ATG4C, ATG5, ATL2, ATL3, ATP1B2, ATP2B4, ATP5F1A, ATP5F1C, ATP5MC1, ATP5PO, ATP6AP2, ATPAF1, ATXN10, AURKA, AZIN1, B3GNT2, B4GALT4, BAG4, BAG5, BCAP29, BCL10, BCL2L13, BECN1, BLOC1S5,
BLVRA, BMP2K, BMS1, BORA, BPGM, BRIX1, BRS3, BRWD3, BST2, BTN3A3, BUD23, BZW1, C11orf58, C12orf60, C18orf54, C1GALT1, C1GALT1C1, C1QBP, C3orf38, C5orf15, C6orf62, CA2, CAAP1, CACYBP, CAMKK2,
CAND1, CANX, CAPZA1, CAPZA2, CARNMT1, CASK, CASP6, CBFB, CBR4, CBX3, CCDC138, CCDC25, CCDC3, CCDC34, CCDC47, CCDC6, CCNA2, CCNB1, CCNT1, CCNY, CCT2, CCT3, CCT4, CCT5, CCT6A,
CCT8, CCZ1B, CD2AP, CD59, CD83, CD9, CD99, CDC123, CDC23, CDC25A, CDC27, CDC37L1, CDC42SE2, CDC50A, CDC5L, CDC73, CDCA2, CDCA7L, CDK1, CDK17, CDR2, CDV3, CENPH, CENPW, CEP55,
CEP57L1, CEP76, CERS6, CETN2, CETN3, CFAP20DC, CFDP1, CFL2, CHD1L, CHMP2B, CHMP7, CHORDC1, CHPT1, CHRNA5, CHUK, CIAO2A, CISD1, CKAP4, CLCC1, CLCN3, CLINT1, CMAS, CMC2, CMPK1, CMTM6,
CNIH1, CNN3, CNOT8, CNPY4, COASY, COG6, COIL, COMMD8, COPB2, COPS2, COPS4, COPS8, COX6B1, COX7B, COX7C, CPNE3, CPOX, CPSF2, CPSF3, CPSF6, CRIPT, CRKL, CRLF3, CRNKL1, CRTAP,
CRYZL1, CSE1L, CSNK2A2, CSRNP3, CTDSPL2, CTNNAL1, CTPS2, CTR9, CTSV, CTTNBP2NL, CUL1, CUL2, CUL3, CUL4B, CUL5, CUTA, CXADR, CXCR2, CYB5B, CYB5D1, CYCS, CYP51A1, DARS1, DBF4, DBI,
DBNDD2, DCP2, DCUN1D1, DCUN1D5, DDN, DDRGK1, DDX1, DDX10, DDX24, DDX50, DEGS1, DEK, DERL1, DHCR24, DHCR7, DHX15, DHX29, DHX36, DHX9, DLAT, DMRTA1, DMRTA2, DNAAF2, DNAJA2, DNAJB11,
DNAJB14, DNAJB6, DNAJC14, DNAJC21, DNAJC25, DNAJC3, DNAJC5, DNAJC7, DNAJC8, DNM1L, DPM1, DSG2, DSTN, DTNBP1, DYNC1I2, DYNC1LI1, EBAG9, ECPAS, EED, EEF1A1, EEF1B2, EIF1AX, EIF2A, EIF2B3, EIF2S1,
EIF2S3, EIF3E, EIF3J, EIF3K, EIF3M, EIF4B, EIF4E, EIF4E3, EIF5, EIF5B, ELAC1, ELMOD2, ELOVL1, ELOVL4, ELOVL5, ELOVL6, EMB, EMC7, ENAH, ENOPH1, ENTPD7, ERCC6L, ERG28, ERGIC2, ERI2,
ERMP1, ERO1A, ERP44, EVI5, EXOC6, EXOSC2, EXOSC3, EXOSC7, EXOSC9, F2RL1, FABP5, FAF1, FAM117B, FAM162A, FAM171B, FAM187A, FAM199X, FAM3C, FAM8A1, FANCM, FAR1, FARSB, FASTKD1, FASTKD3, FASTKD5,
FBXO28, FBXO3, FBXO45, FEM1C, FEZ2, FIG4, FIP1L1, FKBP11, FKBP4, FKBP5, FOXO4, FPGT, FRG1, FTO, FUT8, FXN, FXR1, FYTTD1, G3BP1, G3BP2, G6PC3, GABPA, GALNT1, GALNT11, GALNT15,
GANAB, GAR1, GATM, GCFC2, GCH1, GDE1, GDI2, GDPD1, GEMIN5, GFM2, GGH, GINM1, GINS2, GK, GLO1, GLRX3, GMFB, GMPS, GNA13, GNAI3, GNB4, GNG10, GNG5B, GNL2, GNPNAT1,
GOLPH3, GOLPH3L, GON7, GOPC, GORASP2, GPATCH11, GPBP1, GPCPD1, GPD1L, GPHRA, GPM6A, GPR160, GPR75-ASB3, GPRIN3, GRPEL1, GRSF1, GSTCD, GSTO1, GTF2E2, GTF2F2, GTF2H2C_2, GTF3C3, GXYLT1, GYG1, H3-3B,
HABP4, HACD2, HACD3, HBS1L, HDAC2, HDGF, HDGFL2, HDIP1, HELLS, HEXB, HIBCH, HIGD1A, HLA-E, HLTF, HMG20A, HMGB1, HMGCR, HMGCS1, HMGN1, HMGN5, HMOX2, HNRNPA1, HNRNPA2B1, HNRNPA3, HNRNPC,
HNRNPD, HNRNPH2, HPRT1, HS2ST1, HSBP1, HSD17B11, HSF2, HSP90AA1, HSP90B1, HSPA14, HSPA4, HSPA5, HSPD1, HSPE1, HTATSF1, IARS2, IDI1, IER3IP1, IFI30, IFNGR1, IFT54, IFT56, IFT57, IGBP1, IGFBP6,
IGSF8, ILF2, ING3, INSIG1, INTS13, INTS8, IPO11, IPO5, IPO7, IPO8, IREB2, ISOC1, ITCH, ITGB1, ITGB1BP1, ITM2B, IVNS1ABP, IWS1, JAGN1, JPT2, KANSL1, KARS1, KATNA1, KBTBD6, KCNG3,
KCNK5, KCNN4, KDELR2, KDM1A, KDSR, KHDRBS1, KIAA1755, KICS2, KIF2A, KLHL23, KNOP1, KPNA2, KPNA3, L2HGDH, LAMTOR5, LARP4, LARS1, LBR, LDAH, LDHA, LDHB, LDHD, LDLR, LEMD3, LEPROT,
LEPROTL1, LGALSL, LGR4, LIN7C, LLPH, LMAN1, LMBR1, LMBRD1, LMNB1, LNX1, LPCAT2, LPGAT1, LRIF1, LRIG3, LRPPRC, LRR1, LRRC8E, LRRFIP1, LSM14A, LUC7L2, LYAR, LYN, LYRM2, LYSMD3, M6PR,
MACIR, MACROH2A2, MAD2L1, MAGOHB, MAGT1, MAIP1, MAK16, MANEA, MAP2K4, MAP2K6, MAP3K20, MAPK14, MAPKAP1, MAPRE1, MARS2, MBD4, MBTPS2, MC5R, MCM10, MCMBP, MCPH1, MED12, MED28, MED4, MED6,
MESD, METAP1, METAP2, METTL21A, METTL5, METTL9, MFAP1, MFSD8, MICOS10, MIF4GD, MIMS1, MIPEP, MIS18A, MLEC, MLLT11, MMADHC, MMGT1, MMUT, MND1, MOB1A, MOB4, MOGAT2, MORC4, MORF4L1, MORF4L2,
MOSPD2, MPHOSPH6, MPLKIP, MPP2, MPZL1, MRM2, MRPL1, MRPL13, MRPL19, MRPL3, MRPL30, MRPL33, MRPL35, MRPL42, MRPL47, MRPS10, MRPS15, MRPS17, MRPS22, MRPS27, MRPS31, MRPS35, MRPS5, MRPS9, MRRF,
MSANTD4, MSH2, MSH6, MSMO1, MTARC1, MTCH2, MTDH, MTFR1, MTHFD1, MTIF2, MTMR6, MTPAP, MTREX, MTRR, MTX2, MVK, MYCBP2, MYL12A, MYL12B, MZT1, NAA15, NAA20, NAA50, NAB1, NAMPT,
NAP1L1, NAP1L4, NARS2, NAT8, NCAPG, NCAPH, NCBP1, NCBP2, NCK1, NCOA4, NDC1, NDFIP1, NDFIP2, NDUFA5, NDUFA6, NDUFA9, NDUFAF1, NDUFB5, NDUFV2, NEIL3, NEK2, NFE2L3, NFS1, NFU1, NFYB,
NGLY1, NIFK, NKAPD1, NMD3, NME7, NOL10, NOL11, NOL7, NOLC1, NOMO2, NOPCHAP1, NPEPPS, NPR2, NRAS, NRBF2, NSA2, NSUN2, NT5C3A, NUB1, NUCB2, NUCKS1, NUDCD1, NUDCD2, NUDT11, NUDT18,
NUDT21, NUDT5, NUFIP1, NUP133, NUP50, NUP88, NUS1, NXT2, OAT, OAZ2, OCIAD1, OCIAD2, OGN, OLA1, OMA1, OR6C6, ORMDL1, OS9, OSBP, OSER1, OSTC, OTUD6B, OTULIN, OXCT1, PA2G4,
PAAF1, PACSIN1, PAFAH1B1, PAFAH1B2, PANK3, PAQR7, PARL, PARN, PARP1, PARP2, PBDC1, PBX2, PCDHB11, PCGF6, PCLAF, PCMT1, PCNP, PDCD2L, PDGFRL, PDHA1, PDIA3, PDIA6, PDK3, PDS5A, PDXDC1,
PDZD8, PEX2, PEX7, PGAP2, PGGT1B, PGK1, PGM1, PGM2, PGRMC1, PGRMC2, PHAX, PHF14, PICALM, PIGK, PIGN, PIGU, PIGX, PIGY, PIK3CB, PIK3R4, PINX1, PITRM1, PJA1, PLAA, PLEKHF2,
PLIN4, PLOD2, PLS1, PM20D2, PNMA8A, PNO1, PNPT1, PNRC2, POC1B, POGLUT2, POLE2, POLG2, POLR1A, POLR1B, POLR1F, POLR2B, POLR2D, POLR3B, POLR3G, POLR3GL, POLR3K, POMK, PPA1, PPIB, PPID,
PPL, PPM1A, PPM1B, PPP1CB, PPP1CC, PPP2CA, PPP2R1B, PPP2R2A, PPP2R5A, PPP2R5C, PPP2R5E, PPP3CA, PPP3CB, PPP4R2, PPP6C, PPT1, PPY, PRCP, PRDX3, PRDX4, PRELID3B, PRG2, PRIM1, PRKCI, PRMT6,
PROS1, PRPF18, PRPF38A, PRPF38B, PRPF40A, PRPS2, PRPSAP2, PRRC1, PRSS35, PSEN1, PSMA1, PSMA3, PSMC1, PSMC6, PSMD10, PSMD12, PSMD14, PSMD6, PSME3IP1, PSMG1, PSMG2, PSTPIP2, PTDSS1, PTER, PTGES3,
PTMA, PTPN2, PTRH2, PUS3, PWP1, PXMP2, PYURF, QARS1, QSOX1, QTRT2, R3HCC1L, RAB10, RAB11A, RAB14, RAB18, RAB1A, RAB2A, RABGEF1, RAD21, RAD23B, RAD51, RALA, RALB, RALGPS2, RANBP1,
RAP1A, RAP1B, RAP1GDS1, RAP2A, RAP2B, RAP2C, RBBP4, RBBP5, RBM12, RBM27, RBM3, RBMX2, RCHY1, RDH11, RDH14, RDX, RECQL, REEP2, REEP5, RFT1, RHOBTB1, RIMKLB, RIOK2, RIOX2, RIPK2,
RLIG1, RLIM, RMDN1, RMI1, RMND5A, RNASE7, RNF113A, RNF130, RNF139, RNF145, RNF168, RNF170, RNF2, RNF8, RNFT1, RNGTT, RO60, RORA, RPAP3, RPE, RPF1, RPIA, RPL17-C18orf32, RPL22, RPL23A,
RPL26, RPL27A, RPL41, RPL7A, RPL7L1, RPN1, RPRD1A, RPS24, RPS3A, RPS6KA3, RPS6KB1, RRM1, RSL1D1, RSRC1, RTF1, RTF2, RTN4RL1, RUVBL1, RWDD2B, RWDD4, RYK, SAAL1, SACK1D, SACM1L, SAFB,
SAR1A, SAR1B, SARAF, SBDS, SBNO1, SC5D, SCAF11, SCAMP1, SCD, SCGB1D1, SCOC, SDE2, SDHAF3, SDHB, SDHC, SDHD, SEC11A, SEC11C, SEC22A, SEC23B, SEC61G, SEC62, SEH1L, SELENOF, SELENOI,
SELENOS, SELENOT, SEM1, SEMA6B, SENP8, SEPTIN2, SEPTIN7, SERBP1, SERINC1, SERINC3, SET, SETD3, SF3A3, SF3B6, SFPQ, SFR1, SFT2D1, SFT2D2, SFXN1, SFXN4, SH3D19, SHLD2, SHQ1, SIGMAR1, SKIL,
SKP1, SLC11A2, SLC16A6, SLC16A9, SLC18B1, SLC19A2, SLC19A3, SLC25A1, SLC25A15, SLC25A19, SLC25A2, SLC25A21, SLC30A5, SLC34A2, SLC35F2, SLC35F5, SLC36A4, SLC38A5, SLC38A9, SLC39A10, SLC39A6, SLC39A7, SLC39A8, SLC44A1, SLC44A3,
SLC49A4, SLC4A7, SLC71A1, SLC71A2, SLC9D1, SLK, SLTM, SMARCA1, SMARCA5, SMC3, SMIM30, SMN2, SMTNL2, SMU1, SMYD3, SND1, SNRNP40, SNRPB2, SNRPD2, SNRPE, SNRPF, SNX11, SNX2, SNX3, SNX6,
SOAT1, SOAT2, SOCS6, SOD1, SORD, SP3, SPAG16, SPCS1, SPCS2, SPCS3, SPDL1, SPTLC1, SPTSSA, SPTY2D1, SQLE, SREK1IP1, SRFBP1, SRP54, SRP68, SRP72, SRP9, SRPK1, SRPK2, SRPRB, SRRM1,
SRSF1, SRSF10, SRSF3, SRSF4, SRSF8, SSB, SSBP1, SSR1, SSR3, SSX2B, ST13, STAG2, STARD3NL, STARD4, STAU2, STIP1, STK17B, STK26, STOM, STRN3, SUB1, SUCLA2, SUDS3, SUGT1, SUMO2,
SUPT16H, SURF4, SYAP1, SYCP2, SYNCRIP, SYPL1, TAF12, TAF1B, TAF7, TAF9B, TAL1, TAMM41, TASOR, TATDN1, TBC1D15, TBCA, TBL1XR1, TCP1, TDP2, TDRD5, TDRD7, TERF1, TEX10, TFAM, TFCP2,
TFRC, TGFBR1, THAP12, THG1L, THNSL1, THUMPD1, THUMPD2, TIFA, TIGD2, TIMM17A, TIMM21, TIMM8A, TIPIN, TM2D2, TM6SF1, TM7SF3, TM9SF2, TM9SF3, TMA16, TMCO1, TMED10, TMED2, TMED3, TMED7, TMED8,
TMEM123, TMEM135, TMEM14A, TMEM167A, TMEM168, TMEM170B, TMEM237, TMEM248, TMEM263, TMEM33, TMEM35A, TMEM60, TMEM62, TMEM65, TMEM97, TMEM98, TMPO, TMPRSS11D, TMPRSS4, TMX1, TMX2, TNFAIP8, TOMM20, TOMM7, TOMM70,
TOP1, TOP2B, TOR1AIP1, TOR1AIP2, TP53RK, TPD52, TPT1, TPX2, TRAM1, TRAPPC3, TRAPPC4, TRIAP1, TRMT10C, TRMT6, TRUB1, TSFM, TSG101, TSLIG3A, TSLIG3B, TSNAX, TSPAN13, TSPAN2, TTC19, TTC27, TTC33,
TTI2, TVP23B, TXLNG, TXN2, TXNDC15, TXNDC5, TXNDC9, TYW2, TYW3, UAP1, UBA5, UBC, UBE2D2, UBE2D3, UBE2K, UBE2N, UBE2V2, UBE2W, UBE3A, UBQLN1, UBR7, UBTD2, UBXN7, UCHL3, UCHL5,
UCP2, UFL1, UGCG, UGDH, UNC119B, UQCRC2, UQCRFS1, USO1, USP12, USP3, USP46, USP48, USP7, UTP14A, UTP15, UTP18, UTP23, UTP3, UTP4, UTP6, UXT, VDAC1, VDAC2, VDAC3, VIRMA,
VPS26A, VRK1, VTA1, WDR3, WDR33, WDR43, WDR75, WDR82, WDR89, WWC1, XPA, XPO1, XRCC4, XRCC5, XRCC6, XRN2, YAF2, YES1, YIPF5, YTHDC1, YTHDF3, YWHAB, YWHAE, YWHAG, YWHAQ,
YWHAZ, ZBTB10, ZBTB6, ZC3H13, ZC3H15, ZC3HAV1, ZDHHC16, ZDHHC2, ZDHHC20, ZDHHC4, ZMAT2, ZMPSTE24, ZNF146, ZNF17, ZNF207, ZNF277, ZNF326, ZNF460, ZNF490, ZNF627, ZNF639, ZNF670, ZNF730, ZNF761, ZW10,
ZWINT, ZYG11B

Down-regulated or lower (555):
FECH ZNF623 PACS2 LHB KIF7 SNAPC4 RPP21 WIZ DTNB ZBTB17 SRPK3 BAG6 NDOR1 NPRL2 CENPT BLVRB WDR81 MMP14 GGA1 GATD1 PILRB RHNO1 LMNTD2 MZF1 NEURL4
PIDD1 TEPSIN LSM14B SRRM2 IDUA PKD1 LRRC14 RBCK1 AP5Z1 LOC107987479 MAN2B2 THAP8 PPP1R16A KANSL1 TNPO2 UCKL1 DDX11 ELMO3 OSBPL7 TUBGCP6 RECQL5 METTL22 ARFGAP1 ATG4B ZNF768
CCHCR1 TRIM56 AGRN BEST1 COXFA4L2 PCLO VPS28 POU6F1 NR1H2 DOK3 PRELID3A AKAP17A EMC9 UNK NCKIPSD LRCH3 ULK3 LRCH4 EPG5 PIGQ NISCH TOLLIP PLXNA1 COL27A1 DDX41
IRF9 TWIST2 ARSA KDM5C CEP89 TNK2 CYTH2 RNF215 SLC16A8 ADM5 TAF1C MIB2 MIIP CHTF18 ZNF417 MTG1 DXO PML PIEZO1 CNTNAP3 EHMT2 CROCC DVL3 C2CD3 ISL2
CES1 RNF166 MAPK8IP3 U2AF1L4 SGSM2 WNT16 SLC25A28 ANKZF1 PPP1R12B MLLT10 HJURP KAT2A PPIP5K1 TBC1D3L TRMT2A NRBP2 ABTB2 LAMA5 NPEPL1 CLCN6 ESPL1 QTRT1 SOCS1 DNPH1 NSD2
ING5 EEIG1 DMPK CCDC57 KY KCNAB3 MAMDC4 CSNK1D LZTR1 TRIM3 ANKS3 LZTS2 BRD10 PCBD2 CRTC1 STK36 ZNF512B IGFBP5 NPIPB7 NPDC1 WHR1 TUT4 BTAF1 SPATA25 TRIOBP
DMWD RHBDD3 SPOUT1 IGHMBP2 R3HDM2 ATG4D SLC41A1 GAK C21orf58 PRODH PPP1R3F ADCY6 CPNE2 CDRT15 LIMD1 LOC102724560 GLI1 GAS2L1 SOX21 ABCB6 BRAT1 MIA3 KIF21B MC1R ABR
STING1 ATXN7L2 INPP5E KMT2B HECTD4 C1orf159 VEGFA GNB3 PRDM15 DNAAF19 PRR22 TSC2 RECQL4 POLE PLXNA3 HAUS5 IFFO1 TRIM54 SLC35E2B NBPF14 UNKL DPP7 ANKMY1 C12orf57 E4F1
CDAN1 GOLGA2 MAU2 ZBTB3 ZMYND10 MTA1 EME2 UBXN11 ARHGAP39 SFXN5 CARMIL2 IFI44 ITGB1BP2 TTC38 STAT2 AMIGO3 PRNP C22orf23 ATG16L2 TECPR1 WDR6 ZNF70 COMTD1 CFAP68 SBNO2
SUGP1 SULT1A2 FAM193A NDST2 ZMIZ1 NPIPA2 MAPK11 IVD LTB4R PLCG1 ARVCF SNX15 CEP170B TMEM259 LY6G5B SCRIB MAN2C1 SPIRE2 NPIPA8 CLEC12B DTX3 PTPRS PIR ARHGEF17 HPS4
ZER1 PPP2R3B FBXO41 GNPTG BRPF3 ECM1 CNTNAP1 GTPBP2 SCX GADD45G SPPL2B BSDC1 CNKSR2 INPP5B CACFD1 QTGAL TTC31 CC2D1A TMEM86B DVL2 PLAC8L1 PTRHD1 MBD6 LRRK1 GLI4
SOS1 WDR90 TAF8 ALX4 CASKIN2 CCDC120 BNIPL GP1BA CLDN15 PPAN-P2RY11 DHDDS RNF19B PIH1D1 KIF22 TTC28 AXIN1 EWSR1 WDR45 MAFG SLC7A8 PITPNM2 KLF15 PROC RFNG PLEKHG3
TBC1D3B TRIM41 RNF123 SLC25A45 TREX2 ZBTB48 FAAP100 MIGA2 ATP6V1B1 ZNF358 ZNF276 TRAPPC14 ZNF319 TBC1D20 TONSL KIFC2 PPP1R12C AAK1 NFRKB GPR75 KCP ANO8 CLIP3 ASIC3 ASB2
ZNF646 PPP1R13B HDAC10 CFAP119 ALKBH6 KCND1 ZNF853 TERT DOCK3 ZNF335 MAPK8IP2 CUL9 FAM229A SARS2 DGKD CNTROB AMDHD2 F8A1 SPATS2 NRG1 TMEM129 TYK2 TCIRG1 GIGYF1 KLF12
DGKZ MAPK7 TRIM59 VEGFB UBE2C LIME1 SULT1A3 APBA3 KLK14 ZSCAN5B DZIP1L WDR62 SYVN1 ADCK5 CAMTA2 IKBKG DUXA MROH6 ULK1 VAMP1 CEMIP SIN3B PPP6R1 USP19 CNTNAP3B
SIRT2 PHYKPL FCRLB DBF4B TRAIP PDPK1 CRAMP1 DENND5A HMX3 IFT172 HEXD TRIM66 RAB43 IFI27 PGLS FBF1 HS1BP3 RNF157 TROAP DGCR6L FLYWCH1 LENG8 PCNT BRICD5 IQGAP3
FBXL6 PYCR1 ABCC5 MAGI1 PHACTR4 RFFL ZNF205 TSSK3 ARAP1 ZNF707 CDCA3 CTIF AOC2 HDAC5 DUS1L QRICH1 SPNS1 TRMU PLXNB1 E2F1 SOX2 OGFOD2 PROSER3 STARD9 ZNF428
MADD ACAP3 CIAO3 CPSF1 C20orf204 FCSK MAP3K6 DUSP4 USP49 INTS11 ARID1B HDAC6 KRTAP5-3 PLEKHA7 SELENOO ACD S100A1 FASTK ZC3H3 HPS1 TJAP1 FCHSD1 CLCN7 DAB2IP MXD3
QRICH2 CATSPERQ ZSWIM8 CTNS GPATCH2L CEACAM19 TMEM80 CDK10 PLEKHG4B CFAP410 ARHGEF2 DNTT PHF1 HOXD4 GTPBP3 KIF18B RHOT2 SUN2 LMF2 TELO2 MICAL1 SZT2 SPNS2 UCHL1 TFE3
COQ8A KLF5 SMG1 ATAT1 GBA2 HYAL3 KDM4A SIRT7 E2F4 SHC2 WASHC1 USF2 LARP6 MYO19 UAP1L1 USP25 FOXD4L1 ARMCX6 JSRP1 CLASRP SPSB3 CYB5R5 ITGA10 CUL7 MUS81
C17orf107 NAA80 TRPC4 CPT1B EYA2 EPHB6 CEP85 KHDC1 NDUFV1 HINFP CAPN10 SLC26A11 SPG7 FBXW5 REC8 RNF225 FAM193B ZNF536 MINK1 POLM MAN2A2 ASPSCR1 NUMA1 INPPL1 ZGLP1
SOX1 DENND4B TCEA2 POLD1 ACCS ARHGAP6 SLC2A11 PCIF1 STX1A TGM1 PABPC1L FBRSL1 KCNE3 DIP2C TRIM9 KSR1 AGAP3 PROZ ANAPC2 ARHGAP33 ADCY1 KRABD3 JOSD1 PKMYT1 PPP1R37
CCDC93 HGS PI4KA TOP3B TMEM198
